Gene list: carcinine-4809
Species: Homo sapiens
Database: Harmonizome dataset CMAP Signatures of Differentially Expressed Genes for Small Molecules
Set type: small molecule perturbation
Association: gene-small molecule associations by differential expression of gene following small molecule perturbation
Measurement: gene expression by microarray

Increased expression (97):
ADAMTS12, ATF7IP, AURKA, BST1, BTF3P11, C4BPA, CA9, CAMSAP1, CCL5, CDC42BPA, COL16A1, CRTC1, CYP2E1, DAPK2, DCTN2, DDR1-DT, DGCR2, DOK2, DTX3, DUSP13B, EDNRA, EFR3B, FASLG, FBXO2, FMO5,
FRMPD1, GALNT3, GJA8, GNG13, H2AX, HBS1L, HOXA11, HOXB2, HOXC4, HRH3, IDS, IFNA16, IGHA1, IKZF1, INHBA, INSR, ITPR2, KCNMA1, KHSRP, KLHL23, KMO, LAIR1, LINC00260, LRRC15, MAPK11,
MAPK7, MAPRE3, MCAM, MEAK7, MEF2D, MFAP3, MRPL41, MTMR7, MTRF1L, NEIL1, NFX1, NOP16, NPIPB15, NR6A1, OPRPN, PCDHA5, PCDHGA11, PLAT, PSG4, RBFOX1, RBM19, RERE, RND2, RPA4, RPL37A,
RPL7, RPS11, SCNN1A, SDHB, SERHL2, SPDEF, SPRR2B, STX2, TAAR5, TACC1, TAL1, TAPBPL, TCF12, TCP11L1, TRD, TRIM36, TSC22D2, VEZT, WNK1, WSCD1, ZNF423, ZNF639

Decreased expression (100):
- KIAA0753 (KIAA0753)
- DPM2 (dolichyl-phosphate mannosyltransferase subunit 2, regulatory)
- GPHN (gephyrin)
- IRF6 (interferon regulatory factor 6)
- SMG9 (SMG9 nonsense mediated mRNA decay factor)
- CCNL2 (cyclin L2)
- P2RX4 (purinergic receptor P2X 4)
- VDAC1 (voltage dependent anion channel 1)
- NPL (N-acetylneuraminate pyruvate lyase)
- HNRNPF (heterogeneous nuclear ribonucleoprotein F)
- NRGN (neurogranin)
- ANKRD36 (ankyrin repeat domain 36)
- DDA1 (DET1 and DDB1 associated 1)
- SLC20A2 (solute carrier family 20 member 2)
- TNFRSF12A (TNF receptor superfamily member 12A)
- PLCB3 (phospholipase C beta 3)
- CBR1 (carbonyl reductase 1)
- GTF3C3 (general transcription factor IIIC subunit 3)
- STT3A (STT3 oligosaccharyltransferase complex catalytic subunit A)
- GTF2I (general transcription factor IIi)
- DNAJC22 (DnaJ heat shock protein family (Hsp40) member C22)
- TAF12 (TATA-box binding protein associated factor 12)
- CASP3 (caspase 3)
- CLUHP3 (CLUH pseudogene 3)
- KDELR1 (KDEL endoplasmic reticulum protein retention receptor 1)
- UBE2M (ubiquitin conjugating enzyme E2 M)
- GDE1 (glycerophosphodiester phosphodiesterase 1)
- ZFYVE21 (zinc finger FYVE-type containing 21)
- EDC3 (enhancer of mRNA decapping 3)
- HJURP (Holliday junction recognition protein)
- FBP1 (fructose-bisphosphatase 1)
- ACVR1 (activin A receptor type 1)
- ARHGAP12 (Rho GTPase activating protein 12)
- MBIP (MAP3K12 binding inhibitory protein 1)
- HOXC11 (homeobox C11)
- BRIP1 (BRCA1 interacting DNA helicase 1)
- TTC4 (tetratricopeptide repeat domain 4)
- PARP16 (poly(ADP-ribose) polymerase family member 16)
- POLR2J2 (RNA polymerase II subunit J2)
- PSENEN (presenilin enhancer, gamma-secretase subunit)
- SELENOT (selenoprotein T)
- SIRAL2 (SIR2 antiphage like 2)
- SYTL2 (synaptotagmin like 2)
- C14orf93 (chromosome 14 open reading frame 93)
- BAHD1 (bromo adjacent homology domain containing 1)
- MANBA (mannosidase beta)
- ANKHD1 (ankyrin repeat and KH domain containing 1)
- IMP3 (IMP U3 small nucleolar ribonucleoprotein 3)
- HSD17B1 (hydroxysteroid 17-beta dehydrogenase 1)
- MRM1 (mitochondrial rRNA methyltransferase 1)
- BCAS4 (breast carcinoma amplified sequence 4)
- GMPR2 (guanosine monophosphate reductase 2)
- ZNF430 (zinc finger protein 430)
- FSTL3 (follistatin like 3)
- NR1H3 (nuclear receptor subfamily 1 group H member 3)
- TLN1 (talin 1)
- ALG12 (ALG12 alpha-1,6-mannosyltransferase)
- CYB5R4 (cytochrome b5 reductase 4)
- ADAM15 (ADAM metallopeptidase domain 15)
- ZW10 (zw10 kinetochore protein)
- STARD5 (StAR related lipid transfer domain containing 5)
- MVD (mevalonate diphosphate decarboxylase)
- MGP (matrix Gla protein)
- RBM4B (RNA binding motif protein 4B)
- RNF123 (ring finger protein 123)
- CBX4 (chromobox 4)
- EXOSC5 (exosome component 5)
- CMAS (cytidine monophosphate N-acetylneuraminic acid synthetase)
- KLHL27 (kelch like family member 27)
- EIF2S3 (eukaryotic translation initiation factor 2 subunit gamma)
- ZNF324 (zinc finger protein 324)
- NECAP1 (NECAP endocytosis associated 1)
- CHRNA5 (cholinergic receptor nicotinic alpha 5 subunit)
- ADCY6 (adenylate cyclase 6)
- PLPP2 (phospholipid phosphatase 2)
- OSGEP (O-sialoglycoprotein endopeptidase)
- SNRNP40 (small nuclear ribonucleoprotein U5 subunit 40)
- SLC25A28 (solute carrier family 25 member 28)
- MSH2 (mutS homolog 2)
- PPP2R1A (protein phosphatase 2 scaffold subunit Aalpha)
- CDC37 (cell division cycle 37, HSP90 cochaperone)
- ID1 (inhibitor of DNA binding 1)
- PPP4R3B (protein phosphatase 4 regulatory subunit 3B)
- PGD (phosphogluconate dehydrogenase)
- PRKCD (protein kinase C delta)
- YIPF5 (Yip1 domain family member 5)
- SKA1 (spindle and kinetochore associated complex subunit 1)
- URGCP (upregulator of cell proliferation)
- NCAPH (non-SMC condensin I complex subunit H)
- GOLGA8B (golgin A8 family member B)
- SMYD3 (SET and MYND domain containing 3)
- BSG (basigin (Ok blood group))
- ECHDC3 (enoyl-CoA hydratase domain containing 3)
- AKTIP (AKT interacting protein)
- GLOD4 (glyoxalase domain containing 4)
- MPDU1 (mannose-P-dolichol utilization defect 1)
- INTS9 (integrator complex subunit 9)
- B4GALT3 (beta-1,4-galactosyltransferase 3)
- TSPAN1 (tetraspanin 1)
- ACAD8 (acyl-CoA dehydrogenase family member 8)
